Organism: Homo sapiens
Source: Enrichr library HDSigDB Human 2021
Set type: gene signatures collected for Huntington's disease research
Resource: https://www.hdinhd.org/

Genes (76):
- A1CF (APOBEC1 complementation factor)
- ABHD10 (abhydrolase domain containing 10, depalmitoylase)
- ADGRA3 (adhesion G protein-coupled receptor A3)
- AHCTF1 (AT-hook containing transcription factor 1)
- ARFGEF1 (ARF guanine nucleotide exchange factor 1)
- ATP13A3 (ATPase 13A3)
- ATRN (attractin)
- BAG2 (BAG cochaperone 2)
- BRD10 (bromodomain containing 10)
- CALN1 (calneuron 1)
- CRYBG3 (crystallin beta-gamma domain containing 3)
- DMXL1 (Dmx like 1)
- DPP8 (dipeptidyl peptidase 8)
- EEA1 (early endosome antigen 1)
- ELOVL2 (ELOVL fatty acid elongase 2)
- EPB41L5 (erythrocyte membrane protein band 4.1 like 5)
- FKBP9 (FKBP prolyl isomerase 9)
- GLUD1 (glutamate dehydrogenase 1)
- GLUD2 (glutamate dehydrogenase 2)
- GSKIP (GSK3B interacting protein)
- HECTD1 (HECT domain E3 ubiquitin protein ligase 1)
- HERC2 (HECT and RLD domain containing E3 ubiquitin protein ligase 2)
- HOMER1 (homer scaffold protein 1)
- HOOK1 (hook microtubule tethering protein 1)
- ITGAV (integrin subunit alpha V)
- KMT2C (lysine methyltransferase 2C)
- MAN1A2 (mannosidase alpha class 1A member 2)
- MAVS (mitochondrial antiviral signaling protein)
- MED12 (mediator complex subunit 12)
- MED14 (mediator complex subunit 14)
- MKRN1 (makorin ring finger protein 1)
- MKRN4P (makorin ring finger protein 4, pseudogene)
- NBEAL1 (neurobeachin like 1)
- NOS3 (nitric oxide synthase 3)
- NOTCH2 (notch receptor 2)
- NSUN4 (NOP2/Sun RNA methyltransferase 4)
- NUS1 (NUS1 dehydrodolichyl diphosphate synthase subunit)
- OTUD6B (OTU deubiquitinase 6B)
- PCYOX1 (prenylcysteine oxidase 1)
- PDE3B (phosphodiesterase 3B)
- PDE4A (phosphodiesterase 4A)
- PGAP1 (post-GPI attachment to proteins inositol deacylase 1)
- PI4K2B (phosphatidylinositol 4-kinase type 2 beta)
- PIK3C2A (phosphatidylinositol-4-phosphate 3-kinase catalytic subunit type 2 alpha)
- PKP4 (plakophilin 4)
- PRKAA2 (protein kinase AMP-activated catalytic subunit alpha 2)
- PRKD2 (protein kinase D2)
- PRR16 (proline rich 16)
- PRSS36 (serine protease 36)
- PSD3 (pleckstrin and Sec7 domain containing 3)
- PTPRG (protein tyrosine phosphatase receptor type G)
- RAB20 (RAB20, member RAS oncogene family)
- RAPGEF2 (Rap guanine nucleotide exchange factor 2)
- RAPH1 (Ras association (RalGDS/AF-6) and pleckstrin homology domains 1)
- RASSF7 (Ras association domain family member 7)
- RPGRIP1 (RPGR interacting protein 1)
- RUMY1 (regulator of UNG2 and MKLN1 interacting yippee protein 1)
- RUMY2 (RUMY family member 2)
- RUMY3 (RUMY family member 3)
- RUMY4 (RUMY family member 4)
- SLC17A2 (solute carrier family 17 member 2)
- SLC6A9 (solute carrier family 6 member 9)
- SLC9A1 (solute carrier family 9 member A1)
- SPACA6 (sperm acrosome associated 6)
- STXBP5 (syntaxin binding protein 5)
- TACC3 (transforming acidic coiled-coil containing protein 3)
- TFRC (transferrin receptor)
- TLK1 (tousled like kinase 1)
- TP53 (tumor protein p53)
- TULP4 (TUB like protein 4)
- UBQLN4 (ubiquilin 4)
- UBR2 (ubiquitin protein ligase E3 component n-recognin 2)
- UBR5 (ubiquitin protein ligase E3 component n-recognin 5)
- VPS13D (vacuolar protein sorting 13 homolog D)
- WWC1 (WW and C2 domain containing 1)
- ZNF148 (zinc finger protein 148)

Gene set: Differentially Expressed Genes In The Liver Of 6 Mon HD Q140 Mice Vs Q20 GSE78273
Study: GSE78273
